# Palmatine (chloride)_NCI-H2030

Organism: Homo sapiens
Source: Harmonizome dataset Tahoe Therapeutics Tahoe 100M Perturbation Atlas
Set type: drug perturbation
Association: gene-drug perturbation associations by differential expression of gene following drug perturbation
Measurement: gene expression by RNA-seq

Palmatine (chloride) perturbation in NCI-H2030 cell line (Tahoe Therapeutics)

Increased expression (100):
- PM20D1 (peptidase M20 domain containing 1)
- FTH1 (ferritin heavy chain 1)
- PDE4D (phosphodiesterase 4D)
- FTL (ferritin light chain)
- GAPDH (glyceraldehyde-3-phosphate dehydrogenase)
- MCL1 (MCL1 apoptosis regulator, BCL2 family member)
- ITGB1 (integrin subunit beta 1)
- GRAMD1B (GRAM domain containing 1B)
- HSP90B1 (heat shock protein 90 beta family member 1)
- WWOX (WW domain containing oxidoreductase)
- PLOD2 (procollagen-lysine,2-oxoglutarate 5-dioxygenase 2)
- HNRNPA2B1 (heterogeneous nuclear ribonucleoprotein A2/B1)
- PITPNC1 (phosphatidylinositol transfer protein cytoplasmic 1)
- RPLP1 (ribosomal protein lateral stalk subunit P1)
- FNDC3B (fibronectin type III domain containing 3B)
- SAMD4A (sterile alpha motif domain containing 4A)
- NFAT5 (nuclear factor of activated T cells 5)
- SMOC1 (SPARC related modular calcium binding 1)
- HSP90AB1 (heat shock protein 90 alpha family class B member 1)
- HSPA5 (heat shock protein family A (Hsp70) member 5)
- SOD2 (superoxide dismutase 2)
- RPL19 (ribosomal protein L19)
- ASPH (aspartate beta-hydroxylase)
- PHLDB2 (pleckstrin homology like domain family B member 2)
- BASP1 (brain abundant membrane attached signal protein 1)
- IMMP2L (inner mitochondrial membrane peptidase subunit 2)
- DOCK4 (dedicator of cytokinesis 4)
- APLP2 (amyloid beta precursor like protein 2)
- SLC2A3 (solute carrier family 2 member 3)
- SPRED2 (sprouty related EVH1 domain containing 2)
- HSPA8 (heat shock protein family A (Hsp70) member 8)
- NR4A2 (nuclear receptor subfamily 4 group A member 2)
- SEMA3C (semaphorin 3C)
- PDLIM5 (PDZ and LIM domain 5)
- ZSWIM6 (zinc finger SWIM-type containing 6)
- ARHGAP26 (Rho GTPase activating protein 26)
- THSD4 (thrombospondin type 1 domain containing 4)
- HIVEP2 (HIVEP zinc finger 2)
- RPL23 (ribosomal protein L23)
- FAM107B (family with sequence similarity 107 member B)
- YBX1 (Y-box binding protein 1)
- ITGA2 (integrin subunit alpha 2)
- RPS2 (ribosomal protein S2)
- DYNC1H1 (dynein cytoplasmic 1 heavy chain 1)
- BMP6 (bone morphogenetic protein 6)
- AKAP12 (A-kinase anchoring protein 12)
- ZFAND3 (zinc finger AN1-type containing 3)
- ELL2 (elongation factor for RNA polymerase II 2)
- DOCK5 (dedicator of cytokinesis 5)
- CYP24A1 (cytochrome P450 family 24 subfamily A member 1)
- KTN1 (kinectin 1)
- FGB (fibrinogen beta chain)
- MYH9 (myosin heavy chain 9)
- WAC (WW domain containing adaptor with coiled-coil)
- FLNA (filamin A)
- MGAT5 (alpha-1,6-mannosylglycoprotein 6-beta-N-acetylglucosaminyltransferase)
- BRD2 (bromodomain containing 2)
- ATXN1 (ataxin 1)
- TBC1D8 (TBC1 domain family member 8)
- PCBP2 (poly(rC) binding protein 2)
- ANXA2 (annexin A2)
- AGAP1 (ArfGAP with GTPase domain, ankyrin repeat and PH domain 1)
- HNRNPA1 (heterogeneous nuclear ribonucleoprotein A1)
- HNRNPC (heterogeneous nuclear ribonucleoprotein C)
- TPM3 (tropomyosin 3)
- TFPI2 (tissue factor pathway inhibitor 2)
- ACTN1 (actinin alpha 1)
- FHIT (fragile histidine triad diadenosine triphosphatase)
- VEZT (vezatin, adherens junctions transmembrane protein)
- GALNT2 (polypeptide N-acetylgalactosaminyltransferase 2)
- MACF1 (microtubule actin crosslinking factor 1)
- PDE10A (phosphodiesterase 10A)
- GLS2 (glutaminase 2)
- RAB7A (RAB7A, member RAS oncogene family)
- NTN4 (netrin 4)
- RPS20 (ribosomal protein S20)
- PRKN (parkin RBR E3 ubiquitin protein ligase)
- POLR2A (RNA polymerase II subunit A)
- RPLP0 (ribosomal protein lateral stalk subunit P0)
- EEF1A1 (eukaryotic translation elongation factor 1 alpha 1)
- ARID1B (AT-rich interaction domain 1B)
- PIK3R3 (phosphoinositide-3-kinase regulatory subunit 3)
- MYOF (myoferlin)
- BNIP3L (BCL2 interacting protein 3 like)
- GBE1 (1,4-alpha-glucan branching enzyme 1)
- FUS (FUS DNA/RNA binding protein)
- PDIA6 (protein disulfide isomerase family A member 6)
- RPS19 (ribosomal protein S19)
- PTP4A1 (protein tyrosine phosphatase 4A1)
- RTN4 (reticulon 4)
- PDIA3 (protein disulfide isomerase family A member 3)
- ZEB1 (zinc finger E-box binding homeobox 1)
- ABL2 (ABL proto-oncogene 2, non-receptor tyrosine kinase)
- DST (dystonin)
- JAK1 (Janus kinase 1)
- CANX (calnexin)
- CTNNA1 (catenin alpha 1)
- HYOU1 (hypoxia up-regulated 1)
- RPS8 (ribosomal protein S8)
- PRKDC (protein kinase, DNA-activated, catalytic subunit)

Decreased expression (100):
IGF2, VIM, TXNRD1, HDAC9, SLC38A2, ERBIN, TMSB10, ACTG1, PTMA, TOP2A, SRGAP1, IGFBP4, KCNQ5, MTHFD1L, WDR43, CYP1B1, AK1, ANKRD28, MT2A, GLG1, TPT1, THBS1, SEMA3A, MAP4K5, BHLHE40,
BABAM2, RPS21, COXFA4L3, IER3, ACACA, CAP1, RBM25, EGFR, ECT2, KDM3A, MAP3K5, PAWR, NOLC1, KLF6, RBPJ, SRGN, RASAL2, KAT6B, YME1L1, CITED2, LRPPRC, PHF20, RPS24, USP34, RSL1D1,
NOL10, MARK3, CFDP1, YY1, TBL1XR1, HMGA1, TES, CHD9, RPS13, PRR16, TPD52, CENPF, RHOA, TNRC6B, SLC35F3, CMSS1, IST1, AP3B1, BIRC6, ARHGEF12, TMEM123, ARL6IP1, GPRC5A, CAVIN1, SRRM2,
COG5, AP1G1, NEBL, IARS1, NDRG1, PPP2R5E, KCTD9, CFAP73, DDX18, OSBP, RBM8A, MYL12B, FRMD4A, MYL12A, ILF2, IWS1, TMEM87A, PSMD7, SERPINE2, MORF4L1, ZMYND8, RERE, FMNL2, ARPC2, SF3B2
